TTC9
Homo sapiens, CM4AI KOLF21J CRISPRi Gene Perturbation Atlas, Harmonizome

Up-regulated genes (215):
ABCA13, ABCC9, ABCG5, ADAM18, ADGB, ADRB1, AMPD1, ANGPTL8, APOBEC4, BAP1, BDKRB1, BFSP2, BNIP5, BTG4, BTNL2, C11orf16, C11orf91, C1orf162, C3orf22, CA6, CATSPERZ, CD79A, CD8A, CDH17, CEACAM8,
CEP192, CFAP61, CFAP92, CFHR2, CHRM5, CHRNG, CHST5, CLASP1, COL19A1, CRHBP, CRTC2, CXCL16, CXorf58, DACT2, DDC, DHRS9, DNAAF3, DNAAF6, DNAJC5B, EFNB2, ELFN2, FABP1, FADS3, FAM111A, FAM9B,
FBLN2, FBXO33, FBXO39, FEM1C, FERD3L, FGF7, FOXL1, FOXN4, GAGE10, GCGR, GFRA3, GJB1, GLOD5, GOLGA7B, GPD1, GRAMD4, GSDMC, GSTZ1, GTSF1, HCRT, HGFAC, HMBOX1, HNF4A, HS3ST6, ICAM2,
IFIT1B, IGFALS, IGFL2, IL2RA, IYD, KAT14, KCNJ5, KCNK4, KIAA2012, KIF2B, KLRK1, LAMP5, LBX2, LIAT1, LRRC15, LRRC24, LRRC56, LRRC63, LRRC71, LTF, LTK, MADD, MAJIN, MAP4K3, MCHR1,
MCOLN2, ME2, MMEL1, MOGAT3, MS4A12, MS4A15, MYH13, MYH3, MZB1, NAA60, NADSYN1, NANOS2, NAP1L3, NEMP1, NFILZ, NOTUM, NPY2R, NR0B1, NR2F2, NSMCE1, NSUN3, NUTM2A, OASL, OGFOD2, OPRK1,
OR2A7, OR52N5, PARP4, PCDHAC2, PCP2, PDE6D, PDIA2, PEAK1, PHLDB3, PHOSPHO1, PIP, PKD1L1, PLAAT4, POF1B, POU2F2, POU3F3, PPBP, PPEF2, PRB1, PRDM12, PRG2, PRH2, PRSS33, PTGER4, PTH2R,
PTP4A1, PVRIG, RAD51AP1, RP1, RPH3AL, RTL5, RWDD3, S100A5, S1PR2, SBSN, SCCPDH, SCN4A, SDR16C5, SEPTIN12, SERPINA6, SERPIND1, SERPINE2, SIGLEC9, SIGLECL1, SIX6, SLC22A25, SLC28A2, SLC38A3, SLC6A17, SLC7A4,
SLURP2, SMCP, SNAP91, SNX9, SOSTDC1, SP5, SPATA31G1, SPATA46, STPG3, STXBP6, TACSTD2, TBC1D9B, TCAF2, TDRD9, TEKT1, TENT4A, TENT4B, THADA, TLDC2, TMEM119, TMEM212, TMEM52B, TMEM95, TMPRSS11F, TNFRSF17,
TNPO1, TPPP, TPTE, TREML1, TRIM29, UBE3C, UPB1, VWA3A, WASF3, WNT10B, XPNPEP2, ZC3H11B, ZIC4, ZNF445, ZXDB
